Organism: Mus musculus
Source: Enrichr library Gene Perturbations from GEO
Set type: genes differentially expressed after knockdown, knockout, mutation or overexpression of the named gene
Resource: http://www.ncbi.nlm.nih.gov/geo/

Up-regulated or higher (387):
Hpgd, Lap3, Adat2, Itgb2, Chn1, Suclg2, Gusb, Fxyd6, Nebl, Rtkn2, C3ar1, Krt25, Kcne5, Filip1l, Mobp, Lyz2, Cdca5, Mt3, Mt2, S100a6, Lgals3, 5730416O20RIK, Lgi4, Mt1, Lxn,
Plek, Efemp1, Col4a2, Comt, Tmem51, Gm8096, Smim48, Ccn1, Pgm3, Csf1r, Pld4, 5830400J07Rik, S100b, Myl9, Slc25a23, Tekt5, Smtn, Ccnb1, Resp18, 9630013A20Rik, Socs3, Eva1a, Gpr37l1, Serpina3n, Sirt2,
Necab3, Ctsh, Plpp3, Chi3l1, Agt, Ndrg2, Arpc1b, Mag, Srgn, Rras2, Omd, Cxcl14, Ephx4, Gucy1a1, Tspan4, Pamr1, Rnase4, Prph, Stbd1, Gabra6, Scaf1, D4Ertd264e, Fbxw24, Cpt1c, Trit1,
Il23a, Abca1, Mamdc2, Abhd3, Ccl27b, Sncaip, Vwf, Nudt19, Tril, Gask1b, Klk1b9, C4b, Ptprc, Tgtp1, Scrg1, Trim40, Serpine1, B2m, Olig2, Amer2, Pdlim2, Dok1, Chst8, Loxl2, Alkbh3os1,
Tmem151b, Cd34, Tex14, Hsd11b1, Rassf6, Vxn, Lims2, Fcer1g, AU020206, Sdf2l1, Ccna2, C030009O12Rik, Ly6h, Ifitm10, Ccl12, Stum, Gstk1, Grk5, Prrx2, Gabrb1, Calca, Gabra5, Igsf3, Aldh1a1, Slc43a3,
Dpysl2, Rbfox3, Sned1, Prom1, Mfap4, Apold1, Rnf135, Csrp1, Sst, Cthrc1, Ch25h, Ccnb2, Pvalb, Cep55, Cks1b, Gfap, Sat1, Timp3, Fgf7, A330033J07Rik, Cmtm3, Hoxa5, Clpb, S100a10, 2810427A07Rik,
Efhd1, Atp1b2, Ly6e, Slc29a1, Clta, Fxyd7, Pla2g7, Snx7, 2810459M11Rik, GM19586, C030013E06Rik, Zcchc24, Pros1, Lyz1, Ttc9b, Ednrb, Mbd3, Cxcl13, Col4a1, C1qa, 1700022A22Rik, Ampd3, Olfml3, Ncapg, Smim3,
Gpc2, Emp2, Trmt9b, Lox, Reep6, Htra1, Fstl1, LOC102639375, Syce2, Lpl, Smarcd3, Pcp2, Spen, Ripk3, Parm1, Tmem181b-ps, Adgrg1, Naprt, Rdh5, Plekhb1, Eci2, Dgkk, Col1a2, Ldoc1, Adora1,
Cdc25c, Sgo2a, Gabrd, Ackr3, Cst3, Tfpi2, Tmem62, Dctn5, LOC100504128, P3h3, Omg, Ccn2, Nadsyn1, Hexb, Cmtm5, AI256396, Slc2a6, Pdcd4, Cnn1, Ppm1m, Ctss, Oprl1, Pdlim4, Eif2s3y, Acsbg1,
Mgl2, Matn4, Fcgr3, Ccl6, H19, Tst, Lhfpl3, Mlc1, Ppic, Pcolce, Bub1b, Hspb1, AI314604, Sox2, Cd53, Ddx3y, Serpinf1, Tk1, Tmem121, Col3a1, Tmem176b, Aldoc, Mmp14, Tgfb3, Pld2,
Ap2a1, C1qc, Celsr1, Cd248, Cd14, Sfxn5, Plp1, Mad2l2, Rgcc, Anxa3, Lrrc75a, Tac1, Mki67, Cd74, Adgrb1, Id4, Cep83os, Ovgp1, P4ha2, Pop4, Ly86, Padi2, Gm7536, Hoxb8, S100a4,
6330525I24Rik, Rlbp1, Ttyh1, Tpm4, Serpinb6a, Rwdd2a, Mmgt2, Egr1, Sh3gl3, Ncan, Anxa1, Rab13, Col6a3, Cd68, Chst7, Mal2, Hoxb5, Cdk1, Nanos1, Mir100hg, Tifa, Lilrb4a, H2-Q7, Mertk, Tmem141,
Thbs1, Adrb1, Vegfc, Rgs8, Xlr4c, Galk1, Clec7a, Aif1, Birc5, Scyl2, Myh8, Ccn4, Vcl, Hacd4, Mdk, Aqp4, Kcnip3, Pxdn, E130114P18Rik, Gstt1, Loxl3, Abhd4, F630007L15Rik, Fxyd5, Nt5dc2,
Gm17750, Dnajc25, Crym, Eno1, Slc30a10, Col1a1, F3, Lum, Osmr, Rnf208, Ptgr1, Tmem250, Mirlet7b, Foxm1, Adm, Ntsr2, Cks2, Gja1, Cd52, Tesk2, Ccl27al, Chst11, Ctse, Serpinh1, Mical1,
Actg2, Cd44, Apoe, Selenop, Slc11a1, Slc17a7, Tagln, Prc1, Fbxo2, Epm2a, H2-K1, Abhd1, Irx5, Ifitm3, Cnmd, Racgap1, Sema5b, Mfge8, Timp1, Mog, Gpr17, Ifitm2, Endog, Irf8, Igsf6,
Spag5, Tyrobp, Cnn2, Mpeg1, Pde9a, Grin2c, Gnai2, Xlr3b, Crlf1, Ube2c, C1qb, Cd9

Down-regulated or lower (213):
Ppp1r3b, Neurog2, D4Ertd76e, Srp54b, Rian, Crlf2, Alas2, Oas1b, Zfp146, Ogn, Sorcs1, Kl, 130004C03, 2610021A01Rik, 6720407P12Rik, Pcdhgc4, Gm15666, 4122401K19Rik, Mest, Dynlrb2, 1700128E19Rik, Lrrc23, Zfp961, Mthfd1l, AU021128,
OLFR64, Fxyd1, Xkr6, Wdr86, Dtx3l, DXErtd242e, D9Wsu90e, Cfap141, Dgki, Cbln1os, Gas2l3, D5Ertd255e, LOC552911, Mpz, Ryr3, Gm1976, Ttc39a, 6330415B21Rik, C76793, A130019P10Rik, 4833414E09Rik, Atp7a, Ppip5k2, 9230110I02Rik, 3110047M12Rik,
1700012B09Rik, 4930474H20Rik, Hbb-b1, Ca14, 2310050P20Rik, Dpp6, Zfp280d, Celf3, Snord47, 2310035P21Rik, Ak7, A730009E18Rik, 9930031P18Rik, Mbtps2, 5330427O13Rik, Cdh7, Calml4, 5530402H23Rik, 9430047L24Rik, Slc2a13, Zic2, Rraga, 2900076A07Rik, AA408213, Usp18,
Slc4a2, Slc16a2, GM20034, Hbb-b2, D1Ertd564e, B930068K11Rik, Npm3-ps1, Kcne2, Or10a4, Folr1, GM3626, Mpst, Islr2, Zfp935, Irf7, Otx2, BB070754, 1700049J03Rik, Nbeal1, LOC434348, Pla2g10, Slc4a5, Prss12, Cxcl5, Dnajb14,
5330423I11Rik, Rab5c, Defb11, C030014O09Rik, Pcdhb22, Vgll4, BB211804, Prr32, Gm4432, Zfp712, Moxd1, Pde4d, Htr2c, Ccdc40, 1810013D15Rik, 6330510M09Rik, Rsph6a, Pcdhb17, Ugt1a10, D10Ertd761e, Mab21l2, C230011H18Rik, Ascl3, Scin, C230006B20,
Hba-a1, Clic6, LOC100504612, Cldn2, Col4a6, C80258, C77798, Serpina1a, Muc5b, Tasor2, 6330531I01Rik, AA409368, Xrn1, 6820402I19Rik, Myo7a, C030015A19Rik, Dgkh, AU015603, Smr2, Dynlt4, 2010109K09Rik, Gm2453, Krtap26-1, 6720403M19RIK, Krt33b,
Xist, 6530409C15Rik, A330076H08Rik, 2310007J06Rik, Gm14434, Zswim3, Dok2, Pi4k2a, Ca12, B430203I24Rik, Cracdl, D430047D06Rik, Col8a2, Col13a1, D030041H20RIK, Gm9885, 3110080O07Rik, Unc5d, LOC552873, Cfap126, Mgp, A2m, Aqp1, Cxcl1, Enpp2,
1700034J04Rik, Pcdhb21, Lancl3, Cstb, 9330177L23RIK, Fev, D5Ertd215e, Ecrg4, 9430029E18Rik, Abca8a, C77027, Coch, Olfml1, Tsks, Cimip5, Marchf3, Sostdc1, Dock7, Rbp4, Trpm3, Ttr, Mmp12, Cd7, Spa17, Sspo,
Zfp691, Lbp, Taf15, C530014P21Rik, Lrif1, D15Wsu126e, Pabir3, Kcnj13, Gm17249, A830021M18Rik, D1Ertd646e, Clstn2, Steap4

Gene set: Cstb KO mouse GSE47516 sample 45
Study: GSE47516
